# GSE58724 3 V 0 OXYMETHOLONE MOUSE

Organism: Mus musculus
Source: Enrichr library RummaGEO DrugPerturbations 2025
Set type: genes differentially expressed after treatment with a drug or compound
Resource: https://rummageo.com/

Up-regulated or higher (1541):
Aatf, Abca2, Abcb1b, Abcc1, Abcg1, Abhd11, Abhd14b, Abhd17b, Abhd17c, Abhd6, Abi2, Abr, Acad11, Acad8, Acadm, Acads, Acap1, Accs, Acot7, Acp6, Actg1, Acvr1, Acvr1b, Acy1, Ada,
Adamts10, Adarb1, Adgrg3, Adgrl4, Adh5, Adi1, Adprh, Adprs, Adsl, Adss1, Afap1l1, Afdn, Afp, Agk, Ago1, Agpat2, Aif1l, Ak4, Akr1a1, Akr1b1, Akr1e1, Akr7a5, Alcam, Aldh1b1, Aldh7a1,
Alg2, Alg5, Alkbh6, Alox5ap, Ampd2, Angptl4, Ankrd10, Ankrd29, Ankrd46, Anks1, Ano10, Ano6, Antxr2, Anxa11, Anxa2, Anxa4, Anxa6, Aopep, Apbb2, Apex1, Apln, App, Appbp2, Appl1, Appl2,
Aprt, Arap1, Arb2a, Arf3, Arfgef3, Por, Arfip2, Arhgap25, Arhgap30, Arhgap9, Arhgdib, Arhgef16, Arhgef18, Arhgef2, Arhgef3, Arhgef5, Arhgef6, Arl1, Armc10, Armc3, Armcx1, Armcx6, Arpc1b, Arpc2, Art5, As3mt,
Asah1, Asb13, Asl, Asrgl1, Ass1, Atg9b, Atic, Atmin, Atosa, Atp10a, Atp13a2, Atp23, Atp2a3, Atp6v1a, Atp8b2, Atpaf1, Atxn10, Avpi1, B4galnt1, B4galnt4, B4gat1, Bbs9, Bbx, Bckdha, Bcl11a,
Bcl2, Bcl2l14, Bcl7c, Bcs1l, Begain, Bend5, Bend7, Bex2, Bfar, Bfsp2, Bgn, Bin1, Bin2, Birc2, Bivm, Blcap, Bloc1s2, Bmal1, Bmpr2, Bnip3, Bod1, Bop1, Bphl, Brd3os, Bri3bp,
Brsk1, Bscl2, Btbd3, Btbd9, Bzw2, C1qbp, Cabcoco1, Cables1, Cacna1a, Cacnb1, Calcrl, Camk1, Camk2d, Camk2g, Capg, Capn2, Capsl, Capzb, Card19, Casd1, Cavin3, Cbfa2t3, Cbx4, Cbx8, Cc2d2a,
Ccar2, Ccdc102a, Ccdc112, Ccdc125, Ccdc126, Ccdc149, Ccdc166, Ccdc181, Ccdc191, Ccdc50, Ccdc69, Ccnd2, Ccnjl, Ccnq, Ccser2, Cct2, Cct3, Cct5, Cd1d1, Cd27, Cd274, Cd276, Cd320, Cd34, Cd37,
Cd53, Cd72, Cd79b, Cd9, Cd93, Cdc42se2, Cdca7, Cdca7l, Cdk4, Cdk5, Cdk6, Cebpa, Celf2, Cep112, Cep170b, Cep19, Cep68, Cerk, Cers4, Cers5, Chchd4, Chchd6, Chlsn, Chmp2b, Chrnb1,
Cilk1, Cited2, Ckap4, Clcf1, Clip4, Clns1a, Cluh, Cmss1, Cmtm3, Cmtm6, Cmtm7, Cnn2, Cnot6l, Cog5, Col4a2, Colgalt1, Commd7, Comtd1, Cops7a, Coq2, Coro1a, Coro7, Cotl1, Cpne3, Cpq,
Cpsf3, Crispld1, Crlf2, Crot, Crtap, Cry1, Csgalnact1, Csnk1e, Cstpp1, Ctbp2, Ctdspl, Ctnnbip1, Ctps2, Ctsc, Ctsw, Ctsz, Ctu1, Ctu2, Cuedc1, Cxxc5, Cyb5b, Cyba, Cyfip1, Cyfip2, Cyp4v3,
Cyp7b1, Cyrib, Cyth4, Czib, Dach1, Dapp1, Dctd, Ddah2, Ddx10, Ddx18, Ddx31, Ddx54, Decr1, Def6, Dennd1b, Dennd2d, Deptor, Derpc, Dexi, Dgkz, Dglucy, Dhcr7, Dhdh, Dhodh, Dhrs1,
Dkkl1, Dleu7, Dmac2, Dnajc1, Dnajc2, Dnal4, Dnlz, Dnmt3a, Dnmt3b, Dock1, Dock10, Dock11, Dock2, Dpp4, Dpy19l3, Drap1, Drc7, Dst, Dtd1, Dusp22, Dusp23, Dusp4, Dync2li1, DYNLT2, Dyrk2,
E2f5, Ebna1bp2, Ebpl, Ece1, Ech1, Echdc3, Echs1, Ecscr, Edar, Edem2, Eef1a1, Eef1g, Eef2kmt, Eeig2, Efcc1, Efhd2, Efna1, Efna4, Ehd3, Ehmt2, Eid2, Eif3f, Eif4b, Eif4e3, Elac1,
Elavl4, Elmo1, Elovl5, Elovl6, Elp2, Elp3, Emc4, Emcn, Emid1, Eml4, Emp3, Enoph1, Entpd1, Entpd6, Hlf, Epb41l1, Epb41l4b, Epcam, Epop, Eps8, Epsti1, Erap1, Erg, Erlin1, Esam,
Esr1, Etfb, Etnk2, Ets2, Etv3, Etv6, Eva1b, Evi2b, Exd2, Exo5, Exoc3l2, Exoc6b, Exoc7, Exosc5, Exosc6, Ext2, Extl2, F11r, F2rl3, Faah, Faap20, Fabp5, Fam120b, Fam171a1, Fam174a,
Fam177a, Fam185a, Fam20c, Fam217b, Fam234a, Fam3c, Fastkd1, Fbh1, Fbl, Fbxl6, Fbxo21, Fbxo22, Fchsd2, Fdx1, Fdxr, Fes, Fgd1, Fgd2, Fgf11, Fggy, Fhl2, Fkbp1a, Fkbp4, Fkbp9, Flcn,
Fli1, Flnb, Flot1, Fmnl1, Fnbp1, Fnbp1l, Fndc3a, Foxp1, Fpgs, Fra10ac1, Frmd6, Frmd8, Fsaf1, Fstl1, Fundc1, Fut7, Fxyd5, Fyn, Fzd8, G3bp1, G6pc3, Galk1, Galk2, Galnt11, Galnt12,
Galnt5, Galnt7, Gapdh, Gar1, Gata2, Gatd1, Gatm, Gbe1, Gbx2, Gcat, Gcnt2, Gcsam, Gcsh, Gfpt2, Gimap1, Gkap1, Glb1, Glipr1, Glrx3, Glud1, Gm2a, Gmds, Gmfg, Gmip, Gmpr,
Gna15, Gnb4, Gnb5, Gne, Gng10, Gng11, Gng12, Gnl1, Gnpda2, Gnptab, Gnptg, Gns, Gorasp1, Gorasp2, Got1, Gpatch4, Gpd1l, Gpd2, Gpn1, Gpr132, Gpr161, Gpr171, Gprasp2, Gprasp3, Gprc5b,
Gpsm3, Gramd1a, Gramd2b, Grb10, Grb7, Grk3, Grwd1, Gsdmd, Gsdme, Gsto1, Gtf2i, Gtf2ird1, Gtf3a, Gtf3c6, Gusb, Gyg1, H13, Hacd4, Hacl2, Hadh, Haghl, Hddc2, Hddc3, Hdx, Heatr1,
Heg1, Hemk1, Hes6, Hexa, Hexb, Hgh1, Hgsnat, Hhex, Hibadh, Hic2, Hid1, Hivep3, Hk2, Hk3, HLA-DMA, Hlcs, Hmgn1, Hmgn3, Hmox2, Hnf4a, Homer3, Hoxa10, Hoxa2, Hoxa5, Hoxb5,
Hsd17b4, Hsd17b8, Hsd3b7, Hsh2d, Hsp90ab1, Hspa9, Hspbp1, Hspd1, Ica1, Icam1, Icam2, Ide, Idh1, Idh2, Ier3, Ifngr1, Ift22, Ift43, Ift81, Ift88, Igbp1, Igfbp4, Igsf10, Igsf9, Ikbke,
Ikzf2, Il10ra, Il12a, Il12rb1, Il16, Il17rc, Il17re, Il18, Il18rap, Il27ra, Il2rg, Il6st, Impa2, Impdh2, Inf2, Inpp1, Iqce, Iqgap1, Iqgap2, Irag2, Irak3, Irf1, Irf2bpl, Isoc1, Isyna1,
Itga3, Itga5, Itga6, Itgal, Itgav, Itih5, Itm2a, Itm2b, Itm2c, Itpk1, Itpkb, Itpr3, Ivd, Jag2, Jagn1, Jdp2, Jtb, Kcnab2, Elk3, Kcnq5, Kctd1, Kctd10, Kctd12, Kctd15, Kctd17,
Kdsr, KIAA2012, Kif17, Kirrel1, Klhl22, Klhl4, Klhl42, Klhl5, Klhl6, Klk8, Kyat3, L3mbtl3, Lamtor4, Lancl1, Lap3, Laptm4b, Laptm5, Large1, Large2, Lasp1, Lat, Lax1, Layn, Lca5, Lcp2,
Ldaf1, Ldha, Lekr1, Leprotl1, Letmd1, Lgals3bp, Lgals9, Lhpp, Lig3, Limd2, Lipa, Llph, Lmo4, LOC728743, Lonp2, Lpgat1, Lpin1, Lpp, Lrch2, Lrrn4, Lrp5, Lrrc23, Lrrc27, Lrrc49, Lrrc58,
Lrrc75a, Lrrc9, Lrrfip1, Lsp1, Lta4h, Ltbp4, Ltbr, Ltv1, Lxn, Lyn, Lysmd2, Lzts2, Macroh2a1, Maged1, Mageh1, Mamdc2, Maml2, Maml3, Man2a2, Man2b1, Maneal, Mansc1, Map2k5, Map2k6, Map3k3,
Map4k1, Map4k4, Map7, Map9, Mapkapk2, Mapkapk3, Marchf9, Marcksl1, Marveld1, Mast3, Matk, Mbnl2, Mboat7, Mbtps2, Mc5r, Mccc2, Mcfd2, Mcoln2, Mcoln3, Mcrip1, Mctp1, Mdfic, Mdga1, Mdh1, Mdn1,
Mecom, Med11, Med12l, Mef2c, Meis1, Mettl1, Mex3a, Mfge8, Mfng, Mga, Mgat4a, Mgat5, Mgrn1, Mgst1, Mif, Milr1, Mlec, Mlycd, Mmd, Mmrn1, Mob3a, Mpnd, Mrgpre, Mri1, Mrpl12,
Mrpl24, Mrpl44, Mrps2, Mrps27, Mrto4, Msantd3, Msantd4, Msi2, Msra, Msrb2, Msto1, Mtdh, Mtmr9, Mutyh, Mvb12a, Mxd4, Myadm, Myb, Mybbp1a, Mycbp2, Myct1, Myd88, Myl12b, Mylk, Nmi,
Myo1f, Myo1g, Myo5a, Naa10, Naa25, Nab2, Nadk, Naf1, Nagk, Nagpa, Nanos3, Napsa, Naxe, Nbdy, Ncf1, Ncf2, Ncf4, Nckap1l, Ncs1, Ndrg4, Ndst1, Nedd4, Nefh, Nfatc1, Nfkbia,
Nfkbie, Nfu1, Nherf1, Nhlrc1, Nhp2, Nhsl1, Nicn1, Nicol1, Nifk, Nip7, Nipsnap1, Nkx2-3, Nln, Nme4, Nmrk1, Nnt, Noa1, Nob1, Nol12, Myc, Nop10, Nop16, Nop2, Nop53, Noxa1,
Npc2, Npepl1, Nprl2, Nr2f6, Tec, Nrros, Nsun5, Nt5c3b, Nt5m, Ntan1, Nudt14, Nudt3, Nudt8, Nxn, Oat, Ociad2, Ocrl, Orai1, Orai2, Orai3, Osbpl9, Osgep, Ostf1, Otos, Otulinl,
Oxa1l, P2rx4, P3h4, P4hb, Pabpc4l, Pafah2, Palm, Pank1, Panx1, Paox, Pag1, Papss1, Paqr8, Pard6g, Park7, Parp3, Parp6, Parp8, Paxx, Pbx1, Pcbp4, Pcca, Pcnx1, Pcp4l1, Pctp,
Pdcd1lg2, Pdcd2, Pdcd4, Pdcl3, Pde9a, Pdia4, Pdia6, Pdk1, Pdlim2, Pdlim7, Pdrg1, Pdxk, Pear1, Pebp1, Pecam1, Pecr, Peli2, Pes1, Pex11a, Pex5, Pex7, Pfkfb3, Pfkp, Pgam1, Pgd,
Pgghg, Pgk1, Pgls, Pglyrp2, Pgm1, Pgm3, Phactr1, Phactr2, Phb1, Phc1, Phf14, Phf20, Phf21a, Phgdh, Phlda2, Phldb3, Phpt1, Phyh, Pigh, Pigp, Pigq, Pigu, Pigx, Pik3cg, Pimreg,
Pisd, Pitpna, Pkia, Pkm, Pak1, Pkp3, Pkp4, Plac8, Plcb3, Plcg1, Plek, Plekha2, Plekha3, Plekha5, Plekhb2, Plekho1, Plgrkt, Plod2, Plod3, Plp2, Plpp2, Plpp6, Plscr3, Plxdc2, Plxnd1,
Pnck, Pnrc1, Pogk, Poglut1, Poglut2, Poglut3, Poldip2, Poll, Polr1b, Polr1e, Polr1g, Polr1h, Polr2h, Polr3h, Pomgnt1, Pomgnt2, Pomk, Pou2af3, Pou6f1, Ppa1, Ppan, Ppia, Ppie, Ppif, Ppm1f,
Ppm1m, Ppp1r11, Ppp1r14b, Ppp1r18, Ppp1r26, Ppp1r3b, Ppp1r9b, Ppp2r3a, Ppp3ca, Ppt1, Ppt2, Prdm5, Prdx5, Prkacb, Prkag2, Prkca, Prkce, Prkch, Prkcq, Prkd2, Prkd3, Prkra, Prkx, Prmt3, Prmt5,
Prmt7, Procr, Prorp, Prps2, Prpsap1, Prpsap2, Prr36, Prrc1, Prss57, Cap1, Psat1, Psd4, Psmb10, Psmb8, Psme1, Psme2, Psmg1, Psph, Pstpip1, Pten, Tep1, Pter, Ptgds, Ptgs1, Ptk7, Ptms,
Ptov1, Ptpmt1, Ptpn18, Ptpn21, Ptpn22, Ptpn6, Ptpn7, Ptpn9, Ptprc, Ptpre, Ptprf, Pts, Pum3, Pus1, Pus7, Pwp1, Pxylp1, Pycr3, Pygb, Pygl, Qdpr, Qtrt1, Rab11fip5, Rab14, Rab29,
Rab2a, Rab31, Rab32, Rab36, Rab37, Rab38, Rabac1, Rabep2, Rac2, Rad51d, Rai14, Rala, Ralgds, Ralgps2, Ramp1, Rangrf, Rap1gds1, Rapgef5, Rars2, Rasa3, Rasa4, Rassf2, Rassf5, Rassf6, Rbfa,
Rbfox2, Rbpms, Rbpms2, Rcbtb2, Rcc1l, Rcl1, Rcn2, Rcsd1, Reep3, Rell2, Repin1, Reps1, Retreg1, Retsat, Rfx5, Rfx7, Rfx8, Rgl2, Rgs19, Rgs2, Rgs3, Rhbdd2, Rhobtb1, Rhobtb3, Rhod,
Rhoj, Rhoq, Ric8a, Rigi, Rilpl2, Rinl, Riox1, Riox2, Ripk3, Ripor1, Ripor2, Rmnd5b, Rnf122, Rnf13, Rnf130, Rnf135, Rnf144a, Rnf150, Rnf180, Rnf185, Rnf217, Rnh1, Rnpep, Robo3, Robo4,
Ror2, Rpl15, Rpl22l1, Rpl4, Rpn1, Rpp14, Rpusd4, Rrp15, Rrp7a, Rrp9, Rsl1d1, Rsl24d1, Rsrc1, Rsu1, Rtcb, Rtn4r, Rufy4, Rundc3b, Runx3, Rusc1, Ruvbl1, Ruvbl2, Rwdd2b, Rxylt1, S100a1,
S1pr4, Sall2, Samd10, Samd12, Saraf, Sash3, Scamp1, Scamp2, Scap, Scrn2, Sdad1, Sdhaf1, Sdr39u1, Sec31a, Selenop, Selenow, Septin1, Septin6, Septin9, SERHL2, Sesn3, Sestd1, Set, Setd7, Aig1,
Sfi1, Sft2d2, Sgcb, Sgce, Sh2b1, Sh2d5, Sh3bgrl3, Sh3kbp1, Shisa5, Shmt1, Shroom4, Siae, Siah2, Sigirr, Sigmar1, Sik3, Sil1, Sinhcaf, Sirt3, Sirt5, Skap2, Slain1, Slc12a2, Slc12a7, Slc16a2,
Slc18a1, Slc19a1, Slc22a5, Slc23a2, Slc24a3, Slc25a13, Slc25a26, Slc25a27, Slc25a4, Slc25a45, Slc27a6, Slc2a1, Slc2a10, Slc2a3, Slc30a7, Slc35b2, Slc35b4, Slc35c1, Slc35e4, Slc35f2, Slc35h1, Slc38a1, Slc39a11, Slc39a6, Slc44a2,
Slc50a1, Slc5a9, Slc61a1, Slc67a1, Slc7a6, Slc7a8, Lat2, Slco3a1, Sltm, Smad1, Smad3, Smad4, Smad5, Smarca1, Smarca2, Smim10l2a, Smim14, Smim19, Smim20, Smo, Sms, Smyd2, Smyd3, Smyd5, Snap47, Snapin,
Snn, Snrk, Snrpa, Snrpn, Snx10, Snx18, Snx30, Snx4, Snx6, Snx9, Soat1, Sorbs3, Sorl1, Sort1, Spaca1, Spart, Spata6, Spata6l, Spg21, Spi1, Spint2, Spns1, Spo11, Spout1, Spsb4,
Sptan1, Sptbn1, Sptlc2, Sptssa, Srgap1, Srgn, Srm, Srpk1, Srpk2, Ss18, Sstr2, St13, St6galnac4, St8sia4, Stat3, Stat5a, Stau2, Stk26, Stoml1, Stox1, Stx4a, Stx6, Suclg1, Suclg2, Surf2,
Susd4, Swap70, Syne2, Syt3, Sytl1, Taf1a, Taf4b, Tagln2, Tamalin, Tapbpl, Tbc1d1, Tbc1d10c, Tbkbp1, Tbrg1, Tceal5, Tcf25, Tcf7l2, Tcirg1, Tcof1, Tcp11l1, Tef, Tek, Tert, Tes, Tespa1,
Tet1, Tex264, Tfap4, Tgfbi, Tgfbr2, Thap3, Thnsl2, Thra, Thsd1, Thumpd1, Thyn1, Tie1, Timp2, Tle6, Tm2d2, Tm6sf1, Tmbim1, Tmed3, Tmed4, Tmem106c, Tmem120a, Tmem135, Tmem147, Tmem154, Tmem176a,
Tmem176b, Tmem184b, Tmem185a, Tmem185b, Tmem191, Tmem201, Tmem216, Tmem229b, Tmem237, Tmem242, Tmem254, Tmem273, Tmem35b, Tmem40, Tmem41a, Tmem42, Tmem43, Tmem71, Tmem98, Tmprss4, Tmsb4x, Tnfaip1, Tnfaip8, Tnfrsf13b, Tnfrsf18,
Tnfrsf1a, Tnfrsf1b, Tnfsf9, Tnip2, Tomm34, Tomm5, Tor2a, Tor3a, Lcp1, Tpd52, Tpi1, Tpm2, Traf3ip3, Trappc5, Treml2, Trim35, Trim65, Trim68, Trio, Triqk, Trmt112, Trmt61a, Trnau1ap, Trp53, Trp53bp1,
Trp53i13, Trp53rkb, Trpc6, Trpv2, Trub1, Tsen2, Tsen34, Tshz3, Tsnax, Tspan13, Tspan14, Tspan2, Tspan3, Tspan31, Tspan4, Tspan5, Tspear, Tsr1, Tsr2, Ttc27, Ttc3, Ttc5, Ttc7b, Ttc8, Ttl,
Ttll9, Ttpa, Tuba1a, Tubb6, Tufm, Tulp4, Tvp23b, Twf2, Twnk, Txndc12, Txndc16, Txndc5, Txnrd3, Uap1l1, Uba5, Ubash3b, Ube2d1, Ube2q1, Ube2ql1, Ubfd1, Ubl3, Ubxn6, Ucn, Ugdh, Unc13a,
Unc13d, Unc93b1, Uqcc3, Usp22, Usp36, Utp15, Vamp4, Vasp, Vav1, Vav3, Vegfc, Vezf1, Vgll4, Vim, Vipas39, Vipr2, Vkorc1, Vmac, Vnn1, Vps36, Vps53, Was, Washc1, Washc3, Wdfy1,
Wdfy2, Wdfy4, Wdr1, Wdr12, Wdr18, Wdr36, Wdr41, Wdr73, Wdr77, Whrn, Wipf1, Wls, Wnt5b, Wwc2, Xkr6, Xpc, Xrcc5, Xxylt1, Ybx1, Ydjc, Yif1a, Yif1b, Ypel1, Ywhag, Ywhaz,
Zbed3, Zc2hc1a, Zc4h2, Zcchc24, Zdhhc1, Zdhhc18, Zfp1, Zfp12, Zfp202, Zfp319, Zfp354c, Zfp36l2, Zfp422, Zfp467, Zfp521, Zfp532, Zfp593, Zfp618, Zfp637, Zfp704, Zfp706, Zfp710, Zfp879, Zfp90, Zkscan17,
Zmym3, Zmym4, Zmynd11, ZNF184, ZNF282, ZNF358, ZNF623, Znhit6, Znrf2, Zpr1, Zscan2, Zscan26, Zyx

Down-regulated or lower (1362):
Apex2, Neil3, Kif18a, Mtmr3, Tmod1, Plekhf2, Tbc1d2b, Add2, Atg4d, Tut7, Slc22a23, Atg4a, Epor, Srsf4, Rnf168, Slc60a1, Bcorl1, Yod1, Slc44a1, Tifa, Ap2a1, Slc43a1, Atl2, Macf1, Cdc42ep4,
Ensa, Btaf1, Rmnd5a, Mknk1, Baz1a, Cd47, Fbxo30, Qki, Ncapg2, Aurka, Atxn2l, Sh3yl1, Asb6, Dlgap5, Epg5, Rnf10, Zwilch, Wdr76, Casc3, Cdk16, Sf1, Pola2, Ube2c, Taf5l, Nup210,
Bsg, C2cd2l, Sipa1, Fam220a, Rgs12, Mier3, Gan, Lrwd1, Sgo1, Sfswap, Rfwd3, Ybx3, Gclc, Kmt5a, Mvb12b, Cmtr1, Tk1, Cntrob, Hnrnpa2b1, Chac2, Slc25a42, Lmna, SPATA31F1, Actn4, Myo1d,
Uhmk1, Dnajb4, Acap3, Sema4b, Gid8, Ccdc6, Tubg1, Asph, Dcaf12, Capn1, Bard1, Tmem234, Stard9, Ddx39a, Slc43a3, Espl1, Ift80, Mturn, Lig1, Cep152, Nktr, Tollip, Pdpk1, Wdr62, Slc25a21,
Sirt1, Lmtk2, Uros, Pitrm1, Retreg2, Endod1, Ube2o, Rad51ap1, Epb42, Marchf2, Usp33, Zbtb46, Dhx9, Gapvd1, Fech, Cdkn2d, Tspan33, Bola3, Mfsd12, Rab43, Atp6v0a1, Slc25a44, Cox17, Slc25a25, Rad21,
Cnst, Stil, Gabpb2, Atf4, Prkaca, Fntb, Mars1, Rev1, Ccndbp1, Stk11, Ca1, Ufsp1, Slc25a39, Ankrd54, Trim58, Usp4, Wac, Cdca8, Ca2, Rps27a, Mcm7, Nsl1, Dennd4a, Nfyc, Mip,
Recql4, Usf3, Otud5, Eps15, Galnt10, Asns, Sppl2b, Mtf1, Casp2, Bub3, Klhl12, Nmt1, Rbbp4, Pttg1, Plaat3, Samd14, Hnrnpm, Lmnb1, Gpr146, Brpf3, Marchf5, Hspbap1, Troap, Gclm, Ackr1,
Hace1, Eaf1, Atp2b4, Cdc20, Cabin1, Xrn1, Atl3, Stmp1, Cecr2, Llgl1, Clk3, Mcph1, Tmem120b, Tfdp2, Rbm38, Hipk2, Kdm6a, Setd1a, Osbpl8, Cchcr1, Eloa, Samd11, Dido1, Fnip2, Ago2,
Acp5, Topbp1, Rnf19a, Scrn3, Prim2, Ggnbp2, Tmc6, Psmf1, Ppp2r5b, Ccdc77, Btg2, Rrm2, Taldo1, Nfyb, Mylpf, Brca1, Pcif1, Cenpl, Pmepa1, Phf10, Ckap2l, Hyls1, Tinf2, Wdr81, Melk,
Taf1, Foxo3, Pgp, Dnajb2, Fam117a, Piezo1, Zfp335, Mapk1ip1l, Blvrb, Bcl2l13, Mybl2, Ezr, Nrf1, Grap2, Fbxo7, Dmxl1, Tent5c, Nploc4, Parpbp, Pik3r1, Xpo7, Snx15, Ccna2, Pheta2, Stk24,
Srbd1, Nme3, Nfatc2ip, Iqsec1, Smcr8, Wdhd1, Tent4a, Wdr91, Them6, Nsf, Cd24a, Add1, Dnajc11, Racgap1, Tuba1c, Kdm5c, Narf, B3gnt3, Ctse, Polh, Cdk12, Zw10, Kctd9, Mgst3, Htra2,
Abcb6, Tnk2, Ap2m1, Ap1b1, Slc38a5, Ankfy1, Fam53b, Tlcd4, Mylk3, Sik2, Traf4, Gigyf2, Slc30a9, Tatdn2, Kdm3a, Wbp2, Brd8, H2ax, Dnajc9, Cast, Fgd6, Senp2, Tmpo, Kif20a, Tet3,
Ninl, Nhlrc4, Eif2ak1, Ptbp3, Myo9a, Cdc42bpa, Dyrk3, Larp4b, Setd1b, Mzt1, Dnase2a, Kif18b, Rabgef1, Fth1, Kctd7, Tsc1, Tlcd1, Mical3, Gpr155, D5Ertd579e, Mcm4, Rictor, Kpna6, Igsf3, Taf4,
Atosb, Odc1, Mllt10, Kctd14, Hipk1, Pigq, Mfsd2b, Brd4, Med14, Pi4k2b, Becn1, FTL, Ranbp3, Cln8, Cdc6, Ermap, Smc2, Frmd4a, Ptpn11, Sowaha, Snx22, Gpx1, Myef2, St3gal5, Alad,
Popdc2, Slc12a4, Creg1, Usp32, Fbxo34, Ppp1cb, Ankle1, Btrc, Traip, Chtf18, Tlk1, Vcl, Galnt1, Tacc3, Sh3bp5l, Dis3l, Herc2, Helq, Hk1, Cnppd1, Tom1l1, Gtse1, Psmd9, Golph3, Synj1,
Lrba, Dok4, Epdr1, Tubb4a, Ankrd9, Epn1, Socs4, Sec14l2, Fbxo5, Mpst, Numa1, Dedd2, Ilrun, Rhag, Esyt2, Arhgap23, Atg9a, Slc30a1, Susd2, Rffl, Mtbp, Hagh, Spag5, Qrich1, Usp48,
Ywhah, Iqgap3, Dpp8, Parp16, Srxn1, Psmd5, Tbcel, E2f8, Wipi1, Adam10, Mims2, Ehbp1l1, Inpp5b, Ssh1, Cdca2, Rnf145, Specc1, Eftud2, Wrn, Anapc5, Ubr1, Dclre1a, Arl6ip1, Cenpi, Zfp592,
Acer3, Birc5, Vcpip1, Pnpo, Mfhas1, Gstt1, Kdm7a, Tspan8, Zfp672, Srrt, Cdca3, Wdr33, Acmsd, Gcdh, Rangap1, Arhgap19, Fam78a, Huwe1, Rhno1, Stk35, Phf12, Nanos1, Cars1, Zfp146, Cxcr4,
Dsn1, Pacs2, Fam20b, Mns1, Foxk2, Myh10, Polq, Lrrc47, Ppm1b, Smchd1, Ube2j1, Ctcf, Ncaph2, Capn5, Gripap1, Ankrd52, Fancm, E2f2, Larp1b, Brpf1, Gna13, Hirip3, Jund, Maco1, Ncoa4,
Rexo1, Ppm1g, Erc1, Mbd2, Sertad2, Nrdc, Tnfaip2, P2ry1, Pank4, Dck, Tmem9, Stx2, Atad5, Ikzf5, Kbtbd7, Nqo1, Arih2, Phyhip, Rmdn3, Rapgef6, Pole3, Atp5if1, Tmem64, Nup160, Nxpe2,
Marchf3, Wbp11, Cracd, Lrrc39, Rbm33, Cmas, Pla2g4c, Cenpb, Camsap1, Eif5, Tada2b, Dnajb6, Mindy2, Acp1, Ptdss2, Helb, Hebp1, Spen, Ccnl2, Abcg2, Ucp2, Zdhhc5, Rad23a, Pck2, Ppox,
Cdr2, Dusp11, Ncoa7, Aup1, Scaf11, Arhgap11a, Neurl4, Zfp367, Tubgcp2, Tbccd1, Ncapd3, Rell1, Ctsb, Memo1, Ache, Zbtb7a, Spta1, Pkd1l1, Psmd1, Gata1, Ibtk, Katnal1, Khsrp, Cyc1, Bcl2l1,
Sfmbt1, Depdc1b, Pitpnm1, Klf16, Zfp91, Hectd4, Mcm10, Cdc25b, Hexim1, Wipi2, Tspo, Prdm10, Ccnt2, Fyco1, Mxd3, Slc25a51, Jak2, E2f4, Tcf3, Agpat4, Cox11, Ptp4a3, Prdx2, Rrm1, Ctsd,
Rnf139, Tnfrsf14, Grina, Arhgef39, Baz1b, Sav1, Micall2, Pcyt1a, Pcna, Map3k7, Paqr9, Srsf5, Rfx2, Cramp1, Ccnd3, Hmmr, Ubap1, Josd2, Nxf1, Ralgapb, Supt16, Gse1, Tuba1b, Aplp2, Hnrnpk,
Xk, Gtf3c2, Smap1, Smpd4, Tlnrd1, Smg5, Cdkn1b, Fen1, Cdk5rap2, Kdg4, Cep76, Gda, Usp49, St3gal2, Brox, U2af2, Kpnb1, Ptar1, Lpin2, Dcaf10, Ska2, Kpna1, Ezh2, Sphk1, Tnpo2,
Plk1, N4bp2, Ccnb2, Brap, Rnf167, Hmgb3, Slc7a5, Nap1l4, Slc2a4, Lcor, Dennd2c, Mppe1, Lrig1, Tonsl, Trim59, Calm3, Ankhd1, Tbcd, Dpf3, Aqp1, Mast2, Pithd1, Rnf123, Or10z1, Ipp,
Camsap2, Pkmyt1, Clptm1, Cenpc1, Rb1, Epc1, Lmbr1, Eif4enif1, Mastl, Sh3glb1, Suco, Usf2, Cbx5, Klf13, Cep350, Golm1, Tspo2, Ammecr1, Minpp1, Rab3il1, Tmem259, Artn, Jmy, Ilk, Pip5k1b,
ZNF236, Gadd45a, Slc6a4, Wdtc1, Nrip3, Nptn, Hipk3, Sec61g, Nusap1, Oaz1, Dclk2, Cdk8, Rad54l, Txnrd2, Tacc1, Cdc25c, Fignl1, Pip4k2c, Slc22a4, Kel, Ndst2, Nmnat3, Bltp2, Mxd1, Ncapg,
Map3k1, Diaph3, Ppp1r12b, Glrx5, Wnk1, Mkln1, Tmem41b, Anapc1, Smg1, Ahctf1, Riok3, Asxl1, Prnp, Ip6k1, Rab5c, Parvb, Psme3, Dnajc16, Abtb1, Rnf11, Dgcr8, Nsd3, Nudt9, Dennd2b, Mpg,
Isca1, Cdk2, Wwp2, Asxl2, Abcc5, Ormdl3, Tmx1, Natd1, Ehd1, Ddit3, Tceal8, Ctbp1, Pcf11, Uvssa, Hnrnpul1, Ccdc82, Sp1, Suz12, Dnajc8, Urod, Net1, Reep4, Nprl3, Atp2a2, Agfg2,
Dyrk1a, Adrm1, Dbf4, Sun1, Lrrc20, Med13, Pgrmc2, Ccdc88c, Tmx4, Rgcc, Sh3tc2, Clcn7, Mcm5, Klf1, Rnf40, Usp25, Chaf1a, Smim1, Rnf20, Gpcpd1, Mecp2, Mafk, Sp3, Chmp3, Syne1,
Chaf1b, Pbx3, Casp9, Zfp821, Neu3, Clspn, Psme4, Hbs1l, Atg2b, Bicd2, Tango2, Yars1, Suox, Kif24, Fam13b, Tfdp1, Tcf20, Celf1, Mrs2, Msl2, Hjurp, Arfgef2, Hnrnpul2, E2f7, Tcf19,
Paxip1, Setd3, Cul4a, Gtpbp2, Nadk2, Tfrc, Edrf1, Spdl1, Relt, Ccp110, Ints10, Fxyd1, Mafg, Adcy6, Rnf4, Cdt1, Dapk2, Vps13d, Chst10, Ube2h, Polr2a, Nde1, Orc1, Map2k3, Ubac1,
Cep57, Arel1, Lats2, Arf5, Nup153, R3hdm1, Asf1b, Picalm, St3gal6, Tor1aip2, Crkl, Ank1, Bmp2k, Slc14a1, Usp34, Cdk1, Necap2, Armc9, Mgll, Vkorc1l1, Mapk8ip3, Golim4, Cdc27, Ubp1, Pkn2,
Secisbp2l, Prxl2a, Ppp1r2, Son, Sptb, Mif4gd, Mcm2, Orc6, Plagl2, Atp6ap1, Hs6st1, Pacsin2, Rab6a, Azin1, Lancl2, Zdhhc14, Med12, Pif1, Nos1ap, Smox, Dcaf6, Fam120a, Myo19, Rsad2, Stk4,
Dnase1l1, Arhgap33, Vrk2, Cdyl, Mknk2, Ect2, Med13l, Cep85, Ubr5, Mid1ip1, Mbp, Serinc5, Pabpc4, Prr11, Usp7, Tab3, Nup188, Pask, Klhl25, Reep6, Slc16a6, Hinfp, Asb1, Susd6, Svip,
Fmr1, Hcfc1, Herc1, Dek, Birc6, Cdkn3, Oaf, Arid2, Isg20, Mtcp1, Gypc, Crat, Tbc1d10b, Tinagl1, Odf2, Slc16a1, Stradb, Kcnn4, Cpeb3, Pdzk1ip1, Pip4k2a, Zfp703, Ncoa6, Ncbp1, Isca2,
Zfand2b, Slx4, Baz2a, Ing5, Cltc, Get3, Lnpk, Tmem134, Bub1b, Slc20a1, Ep400, Mtfr1, Rprd1b, Atf1, Gen1, Fbxo42, Adrb2, Fn3k, Ypel5, Cnnm2, Reep5, Spsb3, Kdm4a, Zc3h4, Ikzf1,
Map4k5, Il22ra1, Abcb10, Slc46a3, Haus8, Ska1, Ttll12, Esco2, Cdan1, Ncaph, Miga2, Fxr2, Icam4, Abcb9, Nudt4, Nt5c3, Wapl, Brf1, Ark2n, Hnrnpf, Wdr26, Gpatch8, Myo15a, Arl4a, Tubgcp3,
Pidd1, Prdx3, Clcn3, Cyth3, Stt3b, Prkab1, Kif2c, Tapt1, Carm1, Phospho1, Sec14l1, Arhgap21, Ttc9c, Gba2, Pcyt1b, Kntc1, Rab8b, Sin3a, Orc2, Adissp, Zfp143, Fip1l1, Ank, Nxpe4, Mark3,
Cdc45, Znfx1, Nipa1, Pfkfb2, Col5a1, Hars1, Tmem127, Gch1, Bnip3l, Cmpk2, Garem1, Prc1, Dnm2, Stag2, Dnajb11, Asap1, Abhd5, Apeh, Ppp4r3a, Plcl2, Ccnf, Foxo4, Stx11, Fhdc1, Ppp6r2,
Cdk2ap2, Ccdc71l, Mier1, Cdkn2c, Rassf7, KIF4A, Dhrs11, Lpcat3, Fahd1, Usp15, Fdft1, Metap2, Ubn1, Hdac1, Usp39, Slc7a1, Fam241a, Fzr1, Zwint, Psmc2, Abcg4, Plpp1, Nbr1, Ppp6r3, Ssbp3,
Zfand6, Psmd11, Cep192, Fads1, Aspm, Dot1l, Ddi2, Rab10, Ubald2, Gmeb2, Josd1, Agfg1, Kif2a, Cyb5r3, Gps2, Prr14l, Cep295, Hdgf, Bsdc1, Slfn14, Wdr44, Anp32e, Tubgcp6, Trim56, Atad2b,
Cachd1, Spata31f3, Cd82, Pole, Cep135, Cercam, Cep104, Dnaja4, Slc40a1, Smarcc2, Srcap, Atp8a1, Daam1, Prpf18, Slc1a5, Ccne1, Aars1, Mthfd2, Kat2b, Rpa1, Anp32b, Srrm2, Nek2, Nek8, Iba57,
Mocs1, Ppp1r15b, Ercc6l, Ell2, Zfp526, Tmem65, Ddx6, Pnma1, Atad2, Ampd3, St3gal1, Hectd1, Cpox, Slc25a38, Nelfcd, Otud7b, Srrm1, Dcaf1, Hdlbp, Ifrd2, Cit, Isg15, B4galt1, Bpgm, Sox6,
Cdca5, Aplf, Xpnpep1, Sp2, Ogdh, Carhsp1, Nuf2, Tubb4b, Slk, Donson, Rnf38, Steap3, Kif15, Cenpn, Mpp2, Haspin, Stom, Oxsr1, Trip12, Shc1, Nsd2, Ubr2, Cenpa, Lbr, Tln1,
Tmem131, Snca, Slc6a9, Macir, Gucd1, Ticrr, Gpx4, Ptpa, Dop1b, Piga, Upf1, Taok2, Vopp1, Extl3, Kmt2c, Lpcat1, Hectd3, Dclre1b, Rsbn1l, Kctd20, Trak2, Zc3hav1, Ncapd2, Slc16a10, Tmem183a,
Marf1, Ccni, Atxn2, Tnrc6b, Tmc8, Ap2a2, Ppm1d, Sp4, Gtpbp1, Ddx23, Usp45, Abat, Gfap, Napa, Alkbh5, Dmtn, Tpcn1, Fam76a, Prkar2b, Ube2l6, E2f1, Atp11c, Depdc1a, Slc29a1, Atp7b,
Dnmt1, Slc66a2, Mms22l, Mcm6, Ipo9, Oip5, Zfp410, Septin8, Dnajb1, Acsl1, Sass6, Hras, Tprg1l, Phlpp2, Ahcyl2, Luc7l2, Bltp3a, Pkig, Hapstr1, Acadl, pc, Ypel4, Nemp1, Zcchc8, Mxi1,
Cep164, Ube3c, Nhlrc2, Ltf, Terf1, Pbrm1, Mboat2, Ube2e3, Nr2c2, Plek2, Zfpm1, Tab2, Hnrnpu, C2cd5, Cnot1, Mtmr4, Dazap1, Top2a, Nup85, Rfk, Poc1a, Gp9, Ssx2ip, Rnf26, Dlst,
Afmid, Tbc1d24, Rbl1, Abhd16a, Ppp1r15a, Arrb1, Slc25a37, Vps13b, Marchf8, Uhrf1, Mapk1, Sack1d, Gfi1b, Atg4b, Mpp1, Ubxn7, Bcl2l11, Chp1, Sec23ip, Pnpla6, Arhgef12, E4f1, Trappc10, Pik3cb, Epb41,
Anln, Gpsm2, Ube2s, Plk4, Mideas, Hemgn, Ppp2r1b, Fryl, Optn, Ubtf, Lrrc8c, Hmbs, Dtl, Otub2, Mob2, Abca7, Megf9, Tal1, Vangl1, Tpx2, Fanci, Ep300, Chek2, Il1rl1, Cpeb4,
Ckap5, Fbxo9, Ccrl2, Spire1, Eya3, Pkd2l2, Vsir, Rusf1, Kat6a, Pcmt1, Usp6nl, Kif22, Fbxw4, Incenp, Nup50, Aurkb, Get4, Ppip5k1, Usp46, Tmem86b, Tars3, Faf1, Ppm1l, Acss1, Kmt2b,
Ubr4, Plekho2, Slc11a2, Aak1, Rbm15, Alms1, Lin54, Adipor1, Wdr7, Blm, Mdc1, Nfe2, Aff1, Atp13a3, Dpy19l1, Apaf1, Tmcc2, Slbp, Hycc1, Clic4, Sorbs1, Foxm1, Ranbp10, Cdca4, Ccnb1,
Kif14, Fn3krp, Acin1, Evi5, Kif11, Afg3l2, Itga4, Amfr, H3-3A, Ndc80, Kif23, Ints6l

Study: GSE58724
